Organism: Homo sapiens
Source: Enrichr library LINCS L1000 Chem Pert
Set type: genes differentially expressed after treatment with a drug or compound
Resource: https://clue.io/

Up-regulated or higher (22):
ERLIN1, JUN, NAXD, CBLL1, EP400, ASPH, ARHGAP28, ADH5, C2CD5, CA12, CACNB1, CDHR1, DSG2, SNCA, CLPX, ASB4, STX1A, ETF1, TRIM13, BATF, NOTCH1, CASP10

Down-regulated or lower (8):
CDK7, KRIT1, AURKA, RBKS, TNIP1, NR4A2, FKBP4, BTN2A2

Gene set: CPC006 HT29 6H-BRD-K90999434-10.0
